Organism: Homo sapiens
Source: Enrichr library RNAseq Automatic GEO Signatures Human
Set type: genes differentially expressed between conditions of a GEO RNA-seq study

Up-regulated or higher (250):
NASP, PMAIP1, WDR74, DNAJB9, ABTB2, DNASE1, FNBP4, HIP1R, CSRNP2, PHF24, TUFT1, IQCN, RANBP3L, SNAI1, SERPINI1, TAC3, AOC2, NUDT17, PXDC1, AEN, SEMA3B, PGA4, PLEKHA4, MEX3C, TMEM47,
IFIT2, SLC25A27, CRY1, TNFRSF9, TNF, LETM2, ABCA10, CLEC16A, HOXB9, ZBTB10, C21orf91, CFAP70, MIR9-1HG, ANKRD33B, SYVN1, CSRNP1, ASPRV1, ATXN7L1, TMPRSS13, GTF2A1, GALNT18, PIWIL4, SERPINE3, TJP2, CCR7,
ABCC2, PRR3, TNFRSF10D, ODC1, KCND1, PGAP1, ENTHD1, KCNG3, SERTAD2, ZNF594, SLC6A13, BCOR, FOSL1, AKAP8L, CDKN2A, CAPN7, FAM194C, PHF19, SSTR2, IFNL1, RYBP, FAM124A, GAPDHP33, IFNB1, CNTN2,
PBLD, PDE2A, MTND4P22, TNFRSF10B, UPB1, BMP2, FAM186B, ZCCHC14, LINS1, GTPBP1, KLLN, TMIE, CBLIF, IFFO2, IL18RAP, TNFSF9, CFAP53, MYBPH, TIFA, LGR5, PKMP3, AVIL, PRRT2, ISG20, AOC3,
TSGA10, DUSP2, NKX3-1, ITIH1, NXF1, AMOTL2, HSD3BP4, INPP5A, KRT4, HEATR4, IRAG1, SPTBN4, HSPA13, ZNF778, ZC3HAV1, WDR19, HSD3BP5, ETV3, HES1, GCNT4, KRABD5, HNRNPCP4, IL7, PLK2, TRIP10,
FZD4, REM2, RPL7P24, LTA, HOMER1, RORB, STAP2, TBX19, GPR146, CFAP99, MKX, RAD9A, POPDC2, KLF9, MC1R, CDKN2B, TOP3B, PKD1P6, RIGI, RSPRY1, IFNL3, ANKRD34B, OR2H2, AKAP17A, IFRD1,
CIART, KLF5, DNHD1, SORCS2, SAFB2, IL12RB2, OASL, PPP1R10, CLDN15, HAVCR1, LMOD1, LYVE1, RHEBL1, PATL2, BRD7P4, ADCY10, SLC8A2, KRT18P34, CUL1, DBF4, DNAJB6, C11orf96, N4BP2L1, IFNA22P, INTS6,
IL15RA, NR1D1, VWCE, DNM1P47, CPXM1, EAF1, LZTS1, TNFAIP6, IDO2, ACHE, FAM107B, POLR2A, DDIT3, HERC5, ULBP2, HERC6, FERMT2, SESN2, GRHL1, CFAP58, FAM151B, RAB44, ATF7IP2, NEMP1, PPL,
SLCO5A1, RP11-466G12.3, CATSPERE, NOCT, DHX58, SLC10A6, TTC41P, VEPH1, RNF103, DCAF4L1, SPAG1, GPR61, AKIRIN1, NEB, C1QTNF7, RPL7P50, ERN1, CCL5, TG, H4C15, VANGL2, MYO19, GAPDHP27, GABRR2, IFNA1,
ARL5B, IFNA8, TMEM217, ZNF300P1, ITGA10, KPTN, RP11-95M15.2, PHLDA2, HYDIN, SLFN5, KCNN1, CLIC4P2, RP11-65E22.2, CRAMP1, UBN2, ERRFI1, EZH2, TCHH, IL17REL, ICAM5, S100A1, KCNMB1, RP11-574K11.31, CTD-2396E7.7, CTD-3088G3.8

Down-regulated or lower (250):
ABCC5, ACER3, ACP5, ACSL4, ACTB, ACTG1, ACTR2, ADAP2, AHNAK, ALDH3A2, ANO10, ANP32A, ANXA1, APMAP, APOBR, APPL1, ARAP1, ARHGAP25, ARHGAP30, ARHGDIA, ARHGDIB, ARHGEF2, ARHGEF6, ARPC5, ARPIN,
ARRB1, ATG7, B3GALT4, BMP2K, BTF3L4, C5AR1, CAP1, CCR1, CD14, CD300C, CD4, CD59, CD84, CEBPB, CHD2, CLEC4A, CLIC1, CLTC, CMKLR1, COQ2, CORO1C, CPPED1, CREB1, CSTF2T, CTCF,
CTPS2, CXCL8, CYP27A1, CYTH4, CYTIP, DCLRE1B, DCTN4, DEPDC5, DIAPH1, DNMBP, DOCK11, DOCK2, DOCK5, DOK1, EEIG2, EIF2AK2, EIF4E2, EMB, EMILIN2, EVI2B, EXD2, FAABTP, FCHO2, FES, FGD3,
FKBP15, FLI1, FMNL1, FPGT, FYB1, G3BP1, GBGT1, GIT2, GK, GLCE, GLIPR1, GLRX, GLUL, GMFB, GNAQ, GNB4, GNPTAB, GSAP, GSTO1, H1-4, HCLS1, HGSNAT, HHEX, HNRNPH2, IFFO1,
IFNGR1, IPO8, IRAK3, IRF5, ITGA4, JAML, JKAMP, KAT5, KCNE3, KCTD10, KCTD12, KLHL12, KLHL18, KLHL42, LANCL1, LGR4, LHFPL2, LTA4H, MAP3K3, MAPKAPK3, MAPRE1, MARCHF1, MARCKS, MGAT1, MGAT4A,
MPEG1, MPRIP, MSN, MYADM, MYL12A, MYL6, MYO1F, NAAA, NADK, NAGA, NAGLU, NCEH1, NCF2, NCK1, NCKAP1L, NFKBIA, NINJ1, NPL, NR1H3, NRAS, NRROS, NUDT3, NUP85, OAZ2, PACC1,
PCBP1, PCMTD2, PFKFB4, PGD, PGGT1B, PHF14, PHTF2, PIGC, PLA2G15, PLAU, PLCB2, PLEKHA2, POFUT4, POLD3, PON2, PPIF, PRKACB, PSMD1, PTAFR, PTBP3, PTPRC, PTPRE, PYGL, RAB11A, RAB39A,
RAP2B, RBM12, RGL1, RIN3, RIT1, RNASE6, RP11-382A20.3, RPL36A-HNRNPH2, RREB1, SACS, SAMHD1, SASH3, SAT1, SELPLG, SEPTIN6, SERINC5, SERPINB1, SGK1, SH2B3, SIRPA, SLA, SLAMF8, SLC11A1, SLC26A2, SLC29A3,
SLC35B4, SLC38A6, SLC9A6, SLC9A8, SLCO2B1, SMIM7, SNX2, SPATA13, SPTLC2, SREBF1, SRXN1, ST3GAL1, STAM2, STK11IP, SYK, SYNJ2BP, SYNJ2BP-COX16, TASL, TDP2, TFEC, TGFBR2, TGOLN2, THEMIS2, TIPE2, TLR1,
TLR4, TMBIM4, TMEM138, TMEM164, TMEM65, TMSB4X, TNFRSF14, TNFRSF1A, TOM1, TPM4, TRAM2, TRIM34, TRPV2, TTC31, TTLL4, TUBA1A, TUBB, UBQLN2, VMP1, WDR81, WIPF1, WWP2, ZBTB4, ZEB2, ZMYND8

Set: Monocyte Macrophage Responses Zika GSE118305 3
Study: GSE118305
